# BRD-K61599229

Organism: Homo sapiens
Source: Harmonizome dataset LINCS L1000 CMAP Chemical Perturbation Consensus Signatures
Set type: small molecule perturbation
Association: gene-small molecule associations by differential expression of gene following small molecule perturbation
Measurement: gene expression by L1000 assay

Increased expression (61):
SLC25A14, NFATC4, GABRR2, PDE1B, DDN, CETN2, HHAT, TMEM187, NSDHL, PYGL, FGGY, GLB1, AKAP1, DYSF, RPA3, MSMO1, GGTLC2, HYAL2, GMPPA, HSD17B7, KLHL26, UNC5C, STYXL1, ZNF593, PLCB1,
NDP, ATP7A, ZNF280B, CISH, ALPG, ETV7, ARHGEF9, ABCB6, PPP1R7, KIF17, DDO, MVD, PCYT2, CCND2, RNF43, MICA, REEP5, MTERF1, BEND5, LDB2, NHLH1, IGLL1, PRLR, CNGA1, ZNF710,
APEX2, SLC47A1, MLXIPL, TACO1, TBX4, CAMKV, ANO3, ZNF117, G6PD, CNPY3, PEF1

Decreased expression (74):
CCNB1, CDH12, ARHGEF26, TAOK3, POLDIP2, SLC7A7, GLT8D2, PLA2R1, MAN2B1, MAP3K9, PLSCR4, CPQ, FCGR1A, PPP1CC, MYO6, OPTN, ASB4, TRMT9B, P2RY1, OGG1, SERPINB5, BTF3, LUC7L2, RARRES1, PMP2,
SOX30, MYO7B, BEX3, ADAM17, DENND4A, SLC25A21, TMEM156, ATP8B4, UBXN7, DSG3, PCDHGB6, PLA2G15, RAB27B, NOX3, ACKR4, ALDH1A1, DZIP1, ELP1, TNS3, FZD8, VEZT, FAM135A, SLC2A5, LPCAT3, IL18,
TMPRSS11D, DNASE2B, MEOX2, MTUS2, PROS1, OLR1, KLF4, SLC28A2, FAF1, NIPAL2, SLC17A5, VGLL3, NDC1, MT2A, CCL2, ADAMTS20, USP33, SLC35D1, HSPA4L, SCN7A, CCDC68, LXN, HEATR1, HOXC6
